Organism: Mus musculus (genes given as human orthologs)
Source: Harmonizome dataset GEO Signatures of Differentially Expressed Genes for Transcription Factor Perturbations
Set type: transcription factor perturbation
Association: gene-transcription factor associations by differential expression of gene following perturbation of transcription factor
Measurement: gene expression by microarray

Increased expression (61):
- HEXA (hexosaminidase subunit alpha)
- DNASE1 (deoxyribonuclease 1)
- TNK2 (tyrosine kinase non receptor 2)
- AKR1B10 (aldo-keto reductase family 1 member B10)
- REG3A (regenerating family member 3 alpha)
- GML (glycosylphosphatidylinositol anchored molecule like)
- OAT (ornithine aminotransferase)
- GSTA4 (glutathione S-transferase alpha 4)
- CTSE (cathepsin E)
- NT5C3A (5'-nucleotidase, cytosolic IIIA)
- LY6D (lymphocyte antigen 6 family member D)
- PRSS30P (serine protease 30, pseudogene)
- MTCH2 (mitochondrial carrier 2)
- RBP1 (retinol binding protein 1)
- GALNT1 (polypeptide N-acetylgalactosaminyltransferase 1)
- CNDP2 (carnosine dipeptidase 2)
- INSM1 (INSM transcriptional repressor 1)
- RNASE4 (ribonuclease A family member 4)
- MRC1 (mannose receptor C-type 1)
- TST (thiosulfate sulfurtransferase)
- ENPP1 (ectonucleotide pyrophosphatase/phosphodiesterase 1)
- ADH4 (alcohol dehydrogenase 4 (class II), pi polypeptide)
- BIN1 (bridging integrator 1)
- PPP2R5D (protein phosphatase 2 regulatory subunit B'delta)
- MMD (monocyte to macrophage differentiation associated)
- VDR (vitamin D receptor)
- FAAH (fatty acid amide hydrolase)
- ANGPTL4 (angiopoietin like 4)
- NDRG1 (N-myc downstream regulated 1)
- SEMA3C (semaphorin 3C)
- TLE3 (TLE family member 3, transcriptional corepressor)
- NAGA (alpha-N-acetylgalactosaminidase)
- GJB1 (gap junction protein beta 1)
- BACE2 (beta-secretase 2)
- DERL1 (derlin 1)
- NEK7 (NIMA related kinase 7)
- YAF2 (YY1 associated factor 2)
- VSIG2 (V-set and immunoglobulin domain containing 2)
- FUT2 (fucosyltransferase 2 (H blood group))
- PEPD (peptidase D)
- LGMN (legumain)
- RHOB (ras homolog family member B)
- ENPEP (glutamyl aminopeptidase)
- WSB1 (WD repeat and SOCS box containing 1)
- EDN2 (endothelin 2)
- TK2 (thymidine kinase 2)
- TMIGD1 (transmembrane and immunoglobulin domain containing 1)
- PLCB3 (phospholipase C beta 3)
- LAMB3 (laminin subunit beta 3)
- CA2 (carbonic anhydrase 2)
- MCOLN2 (mucolipin TRP cation channel 2)
- PTGR1 (prostaglandin reductase 1)
- CAPN5 (calpain 5)
- PAPSS1 (3'-phosphoadenosine 5'-phosphosulfate synthase 1)
- CD164 (CD164 molecule)
- RELA (RELA proto-oncogene, NF-kB subunit)
- IGDCC4 (immunoglobulin superfamily DCC subclass member 4)
- VIL1 (villin 1)
- DEGS1 (delta 4-desaturase, sphingolipid 1)
- HGFAC (HGF activator)
- NSMAF (neutral sphingomyelinase activation associated factor)

Decreased expression (55):
SQLE, SLC6A9, PPARG, DYNLT3, MYL7, PMP22, MEA1, RBMS1, MEFV, CDH17, RWDD2B, SPHK2, PLCD1, GADD45B, CTNS, STARD5, USP18, FAM114A1, F10, KCNJ15, CTSC, EPCAM, PLD3, HADH, RFNG,
LTK, GPX1, CPD, BTC, ABCG5, KRT23, ARNT2, SLC12A7, GIP, CYP51A1, POMP, LAMTOR2, AS3MT, STARD10, GRTP1, PANX1, RGL2, GAS6, SEMA3B, CFI, NR0B2, LZTR1, DYNC1H1, HPN, FXYD3,
COPS2, LTA4H, SNURF, SNRPN, HSD11B2

Set: cdx2_21402776_jejunum_epithelium_lof_mouse_gpl11044_gse24633
Study: GSE24633
Link: http://www.ncbi.nlm.nih.gov/geo/query/acc.cgi?acc=GSE24633
